BRD-A10523515_HY-11000_ASC_24.0_h_10.0_um
Homo sapiens, Harmonizome dataset LINCS L1000 CMAP Signatures of Differentially Expressed Genes for Small Molecules

Set type: small molecule perturbation
Association: gene-small molecule associations by differential expression of gene following small molecule perturbation
Measurement: gene expression by L1000 assay

Increased expression (4):
GLUL, EPHX1, COL15A1, MXRA5

Decreased expression (10):
DUSP5, THBS1, UBE2C, MAFF, MTHFD2, ASNS, TPM1, DKK1, SERPINE1, CSRP1
